Organism: Mus musculus
Source: Enrichr library RNA-Seq Disease Gene and Drug Signatures from GEO
Set type: genes differentially expressed between conditions of a GEO RNA-seq study
Resource: http://www.ncbi.nlm.nih.gov/geo/

Up-regulated or higher (498):
Bltp1, Aak1, Abca2, AC152063, Acsl3, Actb, Actg1, Adam22, Adam23, Adgrl1, Adgrl2, Adgrl3, Agap1, Ahi1, Ak5, Akap11, Akap6, Aldoa, Amph, Ank3, Ankrd33b, Ap2m1, Apba1, Apbb2, Aplp2,
App, Arap2, Arc, Arhgap5, Arhgef12, Arhgef3, Ash1l, Nat8l, Atp1a1, Atp1a3, Atp1b1, Atp2a2, Atp2b1, Atp5f1a, Atp5f1b, Atp6v0a1, Atp6v1a, Atp6v1b2, Atp6v1g2, Atp9a, Atrnl1, Atrx, Auts2, Basp1, Bcas1,
Bhlhe40, Braf, Brsk1, Bsn, Cacna2d1, Cacnb4, Cadm2, Cadps, Calm3, Caln1, Camk1d, Camk2a, Camk2d, Camk4, Camsap2, Camta1, Cap2, Ccdc107, Cdc42bpa, Cdk14, Cdk16, Cdk5r1, Cdr1, Cds2, Cep170,
Cfl1, Chd5, Chgb, Chn1, Ckb, Clasp2, Clcn3, Clstn1, Clstn2, Cltc, Cnot1, Cnp, Cnr1, Cntn1, Cntn2, Cntnap2, Cobl, Col5a1, Col6a1, Copg1, Cox4i1, Cpe, Cplx1, Cplx2, Creg2,
Csrnp3, Csrp1, Cst3, Ctnna2, Ctnnb1, Ctsb, Cx3cl1, Cyfip2, D430041D05Rik, Dab2ip, Dcaf7, Dctn1, Ddx3x, Ddx5, Dennd5a, Diras2, Disp2, Dkk3, Dlgap1, Dmxl2, Dnajc6, Dnm1, Dnm3, Dpp8, Dpy19l1,
Dpysl2, Dst, Dync1h1, Dync1li2, Dzank1, Dzip1, Eef2, Efhd2, Efr3a, Egr1, Eif2s3x, Eif4a2, Eif4b, Eif4g2, Elavl4, Elmod1, Enc1, Eno1, Eno2, Enpp2, Enpp5, Epb41l3, Epha5, Epha7, Epm2aip1,
Eps15, Etnk1, Etv1, Extl3, Faim2, Fam234b, Fasn, Fat1, Fat3, Fbxl16, Fem1b, Flywch1, Fmn1, Fos, Fosl2, Foxo3, Foxp1, Fry, Fth1, Fut9, G3bp2, Gabarapl1, Gapdh, Gdi1, Gls,
Glul, Hectd4, Gm28437, Gm28438, Gnao1, Gnaq, Gnas, Gnb1, Got1, Got2, Gpm6a, Gpr26, Gprasp1, Gprasp2, Gria1, Grin1, Grin2a, Grin2b, Gsk3b, Hbb-bs, Hcn1, Herc1, Herc2, Hivep1, Hk1,
Hlf, Hmgcs1, Hnrnpk, Hnrnpu, Hsp90aa1, Hsp90ab1, Hspa4l, Hspa8, Hsph1, Huwe1, Ier5, Impact, Inpp5f, Iqsec1, Irak1, Irf2bp2, Irs2, Itm2b, Itpr1, Ivns1abp, Jak1, Junb, Kcna1, Kcna2, Kcnab2,
Kcnd2, Kcnh7, Kif1a, Kif1b, Kif21a, Kif5a, Kif5c, Kifap3, Kifc2, Klc1, Kmt2a, Ldhb, Lifr, Limch1, Aatk, Lonrf2, Lpgat1, Lrp1b, Lrrtm2, Lsamp, Luzp1, Lynx1, Mag, Magi1, Mal,
Map1a, Map1b, Map2, Map4, Map4k4, Mapk10, Mapk8ip2, Mapk8ip3, Mapk9, Mast4, Mbnl1, Mbnl2, Mbp, Mef2a, Meis2, Mga, Mgll, Mobp, mt-Nd1, Mtcl1, Mturn, Mycbp2, Myt1l, Nap1l1, Nap1l5,
Napb, Nbea, Ncald, Ncam2, Nckap1, Ndrg4, Nedd4, Nefl, Negr1, Nell2, Nfib, Nisch, Nmnat2, Noct, Nova1, Nptn, Nptx1, Nr3c1, Nsf, Ogdh, Olfm1, Opcml, Oxr1, Pafah1b1, Pak1,
Pbx1, Pcdh1, Pcdh10, Pcdh17, Pcdh7, Pcdh9, Pclo, Pcsk1n, Pde1a, Pdp1, Peg3, Pfkm, Pfn2, Phf24, Phip, Pi4ka, Gpi1, Pink1, Pitpna, Pja2, Pkm, Plcb1, Plcb4, Plcl2, Plcxd2,
Plec, Plekha5, Plekhb1, Plp1, Pou3f3, Ppfia3, Ppia, Ppm1l, Ppp1r9a, Ppp2r1a, Ppp3ca, Ppp3r1, Prepl, Prkacb, Prkar1a, Prkar1b, Prkca, Prkcb, Prkce, Prnp, Prpf8, Prrc2b, Prrc2c, Psap, Pten,
Ptgfrn, Ptpn4, Ptprt, Purb, Qki, Rab11fip4, Rab3a, Rab3c, Rab6b, Rabgap1l, Rap1gds1, Rapgef4, Rasa3, Rasgrf1, Rasgrp1, Rbfox1, Rgs17, Rgs7bp, Rims3, Rmnd5a, Robo2, Rock2, Rora, Rtn1, Rtn3,
Ryr2, S1pr1, Sacs, Satb1, Scd1, Scd2, Scn1a, Scn1b, Scn2a, Scn8a, Sdha, Serinc1, Setd7, Sez6l, Sgk1, Sipa1l2, Slc12a5, Slc17a7, Slc1a2, Slc24a2, Slc25a3, Slc25a4, Slc2a13, Slc38a1, Slc38a6,
Slc4a10, Slc7a14, Slc8a1, Smad3, Smarcc2, Smim13, Snap25, Snhg11, Snn, Snrnp70, Snrpn, Sod2, Son, Sorl1, Sort1, Spag9, Sparcl1, Spock1, Spock2, Sptan1, Sptb, Sptbn1, Sqstm1, Srcin1, Stmn1,
Strbp, Stx1b, Stxbp1, Sv2a, Syn1, Syn2, Synj1, Synj2, Syt1, Syt11, Syt13, Taok1, Tbc1d9b, Tbr1, Tcf20, Tcf25, Tcf4, Tecr, Tef, Tenm2, Tenm3, Tenm4, Tmod2, Tmx4, Tomm20,
Tpi1, Tppp, Trf, Trim2, Trim37, Trim44, Trio, Tshz2, Tspan5, Tspyl4, Ttbk2, Ttc3, Ttc39b, Ttll7, Tuba1b, Tubb4a, Tulp4, Uba1, Ubb, Ube3a, Ubr3, Ubr4, Ubr5, Uhmk1, Unc80,
Usp34, Usp9x, Utrn, Vamp1, Vamp2, Vsnl1, Wdfy3, Wdr7, Wnk1, Xpr1, Ywhab, Ywhag, Ywhah, Ywhaz, Zbtb4, Zeb2, Zfp644, Zfp704, Zfr, Zmat4, Zfp106, Zwint, Zyg11b

Down-regulated or lower (497):
Sertad4b, Cracdl, Zfta, Bmerb1, Insyn1, 9330132A10Rik, 9930111J21Rik2, Abhd2, Abr, AC132444, AC149090, Acly, Acp1, Adamts2, Add2, Adra2a, Afdn, Agap2, Agrn, Ahnak, Alox12b, Ankrd63, Ap1s3, Apba2, Apc,
Ar, Arfgef3, Arhgap20, Arhgap33, Arhgap44, Arhgdig, Arhgef2, Arhgef25, Arhgef4, Arhgef9, Arl6ip1, Arpc2, Arpc3, Arpp19, Arpp21, Atf6, Atp2b4, Atp6ap1l, Atxn1, B3galt2, B4galt2, Samtor, Baiap2, Bhlhe22, Bmp1,
Btbd10, C1qtnf4, C2cd2l, C77370, Ca4, Cacna1a, Cacna1c, Cacna1g, Cacna1h, Cacnb3, Cadm1, Cadm4, Calb1, Calm1, Calr, Camk1, Camk2n1, Camkk2, Camkv, Ccdc136, Ccdc88a, Ccl27a, Ccn3, Ccnd1, Ccng1,
Ccny, Cd34, Cdipt, Cdk17, Cdkl5, Cfap54, Chd3, Chrd, Chrm1, Chst1, Chst2, Ckmt1, Cnih2, Cnksr2, Cnnm1, Cnpy3, Cntn6, Coch, Col1a2, Colec12, Coro1a, Cpa6, Cplx3, Cpne4, Crmp1,
Crocc, Crym, Csdc2, Ctsd, Cttn, Ctxn1, Cul4a, Cxadr, Cycs, Cyp46a1, Cyria, Daam2, Dbn1, Dbpht2, Dcaf6, Ddit4l, Ddn, Dgkd, Dhx40, Dio2, Dlg2, Dlg4, Dlgap3, Dlgap4, Dpp10,
Dusp14, Dynll1, Eid1, Eif4a-ps4, Elk1, Emc2, Eml6, Ephb6, Evi5, Exd2, Fads1, Fam81a, Fcho1, Fdft1, Fgd4, Fgf11, Fkbp5, Flna, Flrt2, Fn1, Fndc5, Frmpd4, Fyco1, Gabbr1, Gabbr2,
Gad2, Galnt2, Galntl6, Galt, Gap43, Garnl3, Gas7, Glra3, Glrx2, Gm11223, Gm11960, Gm13722, Gm14305, Gm14325, Gm14391, Zfp1009, Gm14586, Gm17131, Gm17132, Lrp13, Mtrnr2l7, Gm21244, GM21750, GM21897, GM21962,
Gm28661, Gm29216, Gm37102, Gm37515, Gm3883, Gvin2, Gm42669, Gm42718, Gm42785, Gm42927, Gm43498, Gm43540, Gm43960, Gm44578, Gm45038, Gm6480, Mdfic2, Gm8355, Gm8956, Gng10, Golga7b, Golm2, Gpd1, Gpr17, Gpr22,
Gpr85, Gprin1, Gpt2, Gria2, Gria3, Grik5, Grin3a, Grk1, Grp, Gucy1a2, Hdac5, Hip1, Hpcal4, Hr, Hrh3, Hsd3b2, Hspa5, Htr1a, Htra1, Icam5, Id2, Igf2, Igfbp2, Igfbp5, Il1rapl1,
Ildr2, Ints10, Ipcef1, Iqsec2, Itgb8, Itih5, Itm2c, Jph1, Jph4, Kcnc2, Kcnf1, Kcnh3, Kcnh5, Kcnip2, Kcnj2, Kcnj4, Kcnk1, Kcnt2, Kcnv1, Kdm6a, Klf13, Klf6, Klhl23, Krit1, L1cam,
Lancl2, Large1, Lasp1, Lcorl, Limd2, Limk2, Lix1, Lman2, Lrfn5, Lrp4, Lrrc7, Lrrfip1, Lrrk2, Lsm11, Lzts1, Map3k12, Map9, Mapk1, Mapkbp1, Marcks, Marcksl1, Mark3, Mas1, Mat2b, Mcf2l,
Mctp1, Mecp2, Mef2c, Mertk, Met, Mfge8, Mfsd2a, Mgat3, Mgat5b, Mink1, Mmd2, Mprip, Mrps25, mt-Atp6, mt-Co1, mt-Co3, mt-Cytb, mt-Nd2, mt-Nd3, mt-Nd4, mt-Nd4l, mt-Nd5, mt-Nd6, Mxd4, Myh7,
Myl4, Myl6, Myo5b, Nav1, Nav2, Nav3, Ncan, Ncdn, Ndrg3, Necab1, Necab3, Nectin3, Net1, Neurl1b, Neurod2, Nfix, Nipa2, Nol4, Npr3, Nptxr, Nrgn, Nrxn2, Nsg2, Nsmf, Nwd2,
Odf2, Oga, Olfm2, Or51ab3, Os9, Pak6, Parp6, Pcdh19, Pcdh8, Pcdhgc3, Pcdhgc5, Pcsk1, Pde1b, Pde2a, Pde4dip, Pdgfa, Pdgfra, Pdzd2, Pdzd4, Pgbd5, Pgm2l1, Phactr3, Pign, Pin1, Pip4k2c,
Pld3, Plin4, Plppr4, Pls3, Plxna1, Plxna2, Plxnd1, Ppp1r12a, Ppp1r1a, Ppp1r9b, Prkcg, Prmt8, Psd, Psma4, Psmc3, Ptgds, Ptk2b, Ptn, Ptprf, Ptprs, Rab15, Rab40b, Rasal1, Rasl10b, Reln,
Rgl1, Rhbdl3, Rims2, Rin1, Rnd1, Rnf112, Rnf115, Robo3, Rph3a, Rpl23a-ps3, Rpl29, Rpn1, Rps12-ps4, Rragd, Rspo3, Samd14, Scaper, Scg2, Scg3, Scn3b, Sdc3, Sdc4, Sdk2, Selenow, Serpinb8,
Serpini1, Sez6, Sgsm1, Sh3rf3, Shank1, Shank2, Shisa4, Shisa7, Sidt1, Slc16a2, Slc2a1, Slc4a3, Slc6a17, Slc6a7, Slc7a4, Slc8a2, Slitrk2, Slitrk4, Smarca1, Smpd3, Snph, Snw1, Socs7, Sowaha, Speg,
Sphkap, Spock3, Sprn, Sptbn2, Srrm3, Sst, St6gal2, Stard8, Strip2, Sub1, Sumo2, Sv2b, Syngap1, Syt17, Syt5, Syt6, Syt7, Tafa1, Thra, Tia1, Tiam2, Timp3, Tle1, Tmem178b, Tmem181a,
Tmem181b-ps, Tmem72, Tnrc18, Tpm3, Tpst1, Trafd1, Trim24, Trpc6, Tspan31, Tspoap1, Ttyh1, Tuba1a, Tubb2a, Tubb2b, Tubb4b, Tut4, Tyro3, Ubc, Ubxn2b, Unc13a, Unc13b, Usp2, Vcan, Vim, Vip,
Vmp1, Vopp1, Vstm2a, Wdr17, Whrn, Wls, Wwc1, Ybx1, Ypel1, Zc3h11a, Zbtb35, Zfp180, Zfp40, Zfp488, Zfp62, Zfp831, Zfp945, Zfp950, Zfp97, Zgpat, Zmynd8, Zfp697

Set: MeCP2 Visual Cortex Knockout GSE67294
Study: GSE67294
